Organism: Homo sapiens
Source: Enrichr library LINCS L1000 Chem Pert Consensus Sigs
Set type: genes differentially expressed after treatment with a drug or compound
Resource: https://maayanlab.cloud/sigcom-lincs/#/Download

Up-regulated or higher (245):
ACAA1, ACLY, ACSL1, ACTA2, ACTB, ACYP1, ADAM19, AGT, ALB, ALDH1B1, ALDH7A1, AMIGO2, ANP32E, ANXA2, ANXA3, ANXA5, ANXA6, APH1A, AQP4, ARMCX3, ARTN, ASCC3, ASRGL1, ATG3, ATP5PD,
BATF3, BAX, BHMT, BYSL, C1QBP, CAPN2, CAPNS1, CCDC86, CCKBR, CD58, CDC42SE1, CDCA4, CERS2, CES1, CHCHD3, CHMP2A, COL4A2, COL5A1, COPS6, CP, CREB3L1, CTSZ, CYB561, DAO, DCBLD2,
DCPS, DDX21, DDX3Y, DIPK1A, DKK1, DNAJA3, DUSP14, DUSP6, EEF1A2, EEF1E1, EIF1AY, EIF3J, ELAVL1, ENPP2, ENSA, EPHB3, EPS8L2, F5, FABP5, FDXR, FEZ1, FHL2, FHOD3, FLOT1, FMO3,
FTO, FTSJ1, G0S2, GABRP, GAMT, GC, GLO1, GNS, GPR37, GRPEL1, GSAP, GSN, HEATR1, HILPDA, HLA-DRA, HMGA2, HMGCS2, IDH2, IER3, IFITM1, IFITM2, IFITM3, IL20RA, INHBB, IRF8,
ISCU, ITGA6, ITGA7, ITGB1BP1, ITGB4, IVNS1ABP, JPT1, KCNK3, KCTD12, KDM5D, KIF5B, KRT23, LBP, LDHA, LEPR, LGALS1, LGALS3BP, LPL, LSM4, LUC7L2, MAGEA6, MAGOH, MAN2A1, MBD2, MECOM,
MFAP2, MMP12, MRPL24, MRPL9, MRPS30, MRPS7, MT1E, MYBPC1, MYC, MYOF, MYRF, NDUFA3, NDUFAF3, NEFM, NES, NFATC3, NOP16, NPR3, NR1H2, NREP, NT5DC2, ORM1, OXA1L, P4HTM, PACS2,
PAICS, PBX3, PCSK6, PDAP1, PDGFA, PEA15, PFAS, PGGHG, PHLDA2, PLAAT3, PLEKHJ1, PLG, PNO1, POSTN, PPIC, PRMT1, PRPF31, PRR7, PSAT1, PSMC3, PSMD4, PSTPIP2, PTP4A3, PUS7, R3HDM2,
RAB1A, RDX, REEP1, RGCC, RGS1, RGS10, RIDA, RPIA, RPS4Y1, RRS1, RTN2, S100A10, S100A6, SATB2, SCGB2A1, SEC14L1, SERPINA1, SERPINA5, SERPINA6, SERPINC1, SERPINE1, SERPINF1, SIGMAR1, SIRT3, SLC26A2,
SLC27A2, SLC2A1, SLC37A4, SLITRK5, SNAP25, SNTB1, SOX9, SPATS2L, SPP1, SPRY2, SRSF7, ST6GALNAC2, STIMATE, STK10, SUCLG2, TEX261, TF, TFAP2A, TGFB1, TGFBI, TGM2, THOC7, TIMM22, TMEM176B, TMEM230,
TNNI1, TNNI2, TNNT1, TUBG1, TYMS, U2AF1, UBE2S, UBL4A, UCK2, UGT2B28, UPB1, UPK1B, VOPP1, VSNL1, VWA8, YES1, YME1L1, ZBTB18, ZBTB38, ZMAT3

Down-regulated or lower (249):
PEX11A, LTF, PERP, GBP2, VAMP8, STK26, TMEM158, ITPR1, SULT1A1, KRT8, DLK1, IL1R1, CHD8, REG1B, TPSB2, CDK1, FGF13, ESR1, ARMCX2, GALNT7, ANKRD49, APOD, JUP, PDZK1IP1, SCG5,
GPNMB, EDN3, BRD4, CD55, NR0B1, INSIG1, KRT1, HLA-DQA1, CXCL12, PSD3, RGS16, DLG5, NOL4, CST7, IKBKE, LAPTM4B, S100A7, CALCOCO2, TCEAL9, SUSD5, TCIM, LBH, NID2, MRTFB, OSBPL8,
CCN5, TIAM1, TMEM135, PRSS3, DUSP4, BMP2, CD320, GOLGA8A, S100A9, CD2, RNF38, TLE4, NMU, PLAAT4, GEM, UST, MINK1, FCGBP, TSPAN4, PLCXD1, DCLK1, ROBO1, TSNAX, NVL, GALNT1,
TMEM100, KMO, AKR1B10, DDIT3, PHKA1, CXADR, PDGFRA, SF3A2, GULP1, SLC38A2, CYB5R3, FOXO3, GNG11, TBC1D9, SLC1A1, TENT5A, HMOX1, CABIN1, CSRP2, ISLR, CD9, NETO2, SMPDL3A, TMED3, NBPF10,
TXNDC9, PDE10A, IL7R, ADAMDEC1, DHRS2, POLR2A, ARMCX1, TNFAIP8, F2RL1, RSBN1, MS4A6A, TMEM45A, CFD, CCL5, DEGS1, GRIA2, ARHGAP6, CEACAM6, TXNRD1, FAR2, MAFB, RNF167, TBPL1, SQSTM1, RAMP1,
ALOX5, CXCL1, PPFIBP2, TFAP2C, IRS2, GZMA, TPSAB1, ADNP2, LCN2, VPS37B, NRCAM, MAN1A1, TFF3, S100A14, ARG2, EFNB2, L1CAM, WDR44, LPAR1, PACSIN2, CTSC, CRIP1, KRT15, BCR, CD3D,
TOX3, CDCP1, EYA1, SLC7A7, DEFA5, WSB1, ARNT2, AHCYL2, WASHC4, GZMK, VLDLR, SOCS6, CALML5, GCH1, PLEKHM1, NT5E, LYPD3, MAN1C1, CENPU, PTPRK, PRAME, CHIC2, ARHGAP29, TLR4, CD3E,
BASP1, VWA5A, LPAR6, REG1A, RBL2, PARP12, PDE4D, DIP2C, MCF2L, UBR4, NBL1, LCK, PPP1R3C, ISG20, TBX3, RPS6KA2, OLFM4, WDR37, PGK1, CLCA1, HIP1R, ZHX2, TFPI2, NINL, DNAJB4,
KLHL21, TARP, MPO, MFAP3L, NPTX2, IKZF1, FOSL2, SLC2A5, CXCL11, EIF2AK3, MGP, TPD52L1, INAVA, MREG, FBLN1, SH3BGRL, ALDH2, NR4A1, S100P, MDK, CXCL6, PDGFC, ZNF266, TBXA2R, COL4A5,
ATF3, GAL, SULT1A2, CIAO3, RBPMS, JAG1, F13A1, ZBTB5, FGD6, PBX1, DGKD, AKR1B1, AGR2, CD163, LDOC1, PDE2A, PDE1A, COL6A1, TSPYL5, AEBP1, NCAM1, RORA, PNMA2, PCSK1N

Set: Phloridzin
